Gene list: Activity-Guided Map Electrophile-Cysteine Interactions GSE137756 5
Species: Homo sapiens
Database: Enrichr library RNAseq Automatic GEO Signatures Human
Study: GSE137756
Set type: genes differentially expressed between conditions of a GEO RNA-seq study

Up-regulated or higher (250):
AARS1 ABCB6 ABCD3 ACER3 ACLY ADM2 ADRM1 AEN AHSA1 AKT1 AKT1S1 ANKRD11 ANXA4 AP1B1 AP2A1 ARG2 ARHGEF7 ASCC3 ASMTL ASNS ATF4 ATG4A ATP5F1C ATP6V1A AVPR2
BAG1 BAX BRPF3 CAB39L CABYR CAP1 CARS1 CCT7 CD59 CDK2 CDK2AP1 CEBPB CH507-9B2.4 CHAC1 CHUK CLPTM1 CNOT12 COMT COMTD1 COPB1 COPE COX17 COX6A1 COX7A2 COX7B
COX8A COXFA4L2 CREBBP CRLS1 CSE1L CSNK1D CTPS1 DCTPP1 DNAJA1 DNAJC9 DPP3 DRAP1 ECHS1 EDEM1 ELAVL1 ELFN2 ELMO2 ELOB ESRRA EXOC7 FAH FBXL6 FGF11 FGFR1OP2 FTL
FURIN GAPDH GARS1 GCLC GHITM GLA GNB1L GOLGA3 GPRIN1 GPT2 GSTP1 H2AX HERPUD1 HIGD1A HIP1R HIPK1 HSD17B10 HSPA1B HSPA9 HTT IARS1 IFRD1 ILRUN IPO13 ITPK1
JTB KEAP1 KIF1C LBR LCP1 LETM1 LSM1 MAGOH MAP1LC3A MAP4K4 MAPRE1 MARS1 METTL4 MEX3D MICALL2 MPC2 MRPL18 MTHFD2 MYO1B MYO1D NACC1 NACC2 NCOA6 NCOA7 NCOR2
NDUFA1 NDUFB3 NIPA2 NOTCH1 NPC2 NQO1 PCK2 PDAP1 PDLIM7 PHGDH PINK1 PIR PMAIP1 PMVK POLDIP2 POP4 PPFIA3 PPIF PPM1D PPP1R13B PPP2R5D PPP4R3A PPP6R1 PRADC1 PRKACA
PRKCB PRUNE1 PRXL2C PSAT1 PSMA6 PSMA7 PSMB1 PSMB2 PSMB6 PSMC4 PSMD2 PSMD3 PSMD8 PSME3 PTP4A1 PTPN11 PYCR1 R3HDM1 RAB1B RAB5IF RAB8B RAD23A RALGAPB RALY RAPGEF2
RBBP8 RBM42 RNF216 RNF6 ROGDI RP11-443P15.2 RP11-61N20.3 RPS19BP1 RPS27L RPS6KA2 RUVBL2 S100A11 SARS1 SCAF1 SDHB SEC14L1 SESN2 SETD3 SLC12A2 SLC1A5 SLC38A2 SLC3A2 SLC5A3 SLC66A1 SLC6A9
SLC71A2 SLC7A5 SMTN SNF8 SNRNP48 SNRPG SOD1P3 SSH1 STIP1 STT3B TALDO1 TARS1 TAS1R3 TBCE TCF3 TEX30 TFE3 TIGAR TIMM44 TMED9 TMEM38A TNFRSF10D TNIP2 TOMM40 TOP1
TPRN TREML2 TRIB3 TRIM22 TTC1 TTYH3 TUBA1C TXN TXNRD1 UBB UBC UBTD1 UGDH ULBP1 UPF1 UPF3B USB1 VEGFD WIZ XPOT YARS1 YY1 ZBTB21 ZNF354A ZNF598

Down-regulated or lower (250):
E2F3, ADAM8, LTB4R, PLA2G6, C2orf68, HS3ST3B1, PLXDC1, DENND11, CCDC57, TMEM107, ZNF83, SMAD3, SNHG28, RPL41, HLA-DPB1, POU2F2, FCMR, SH3RF3, FGFBP3, PCSK5, NRIP2, LONP2, ABHD14B, RPL11, MEST,
ATP2A3, LPAR6, DMAC1, EIF2D, NLRP1, RPS15A, TRIM66, HAPLN3, BTBD2, CLUHP3, NAP1L1, C12orf57, RPL17, EIF3L, CD48, CIRBP, DNHD1, DPY19L2, PLEKHG2, ARHGEF1, AGBL2, ARMH1, RORA, SEPTIN6, KAT2A,
TMEM198B, TRAF1, FANCD2, HLA-E, FAHD2A, ADAM19, CUL7, TTC21A, GSAP, ZNF277, RPL23A, RPL7, SPIN3, SHISAL2A, LMLN, RPS2, APBB3, RPL38, PIM2, RPL3, AK5, CD44, MLLT6, MYH7B, POLG2,
RPS24, DMAC2L, SGSH, SEMA4C, NOP53, HLA-F, CYTH4, TNFRSF25, POLR1E, VIM, GPRASP1, DPY19L2P2, MRPL41, HLA-B, GLYCTK, CD40LG, ZNF33B, IBA57, IGFLR1, WDR27, KLF7, SRSF1, THAP12, CD37, RTL10,
ADAM22, ZNF141, EPHB4, NCAPH, ATP5MC2, DPEP2, CRYZL1, NSUN5P1, MMAB, EIF3F, ZBTB20, RP11-949J7.8, LFNG, FXYD5, RPL31, EEF1A1, RP11-51F16.8, SNRNP70, RP11-57K17.1, IQCC, HMGA1, NBEAL1, PSMG4, ANKRD36, N4BP2L1,
TSTD1, MRPS21, RBM19, AHSA2P, GP5, TRIB2, FOXO1, NEMF, RPL14, IL11RA, GALT, TLN2, RSAD1, KCNC4, DLEC1, CARF, LTB4R2, CDCA7L, AHNAK, XAF1, RPL22, GANC, TPM2, ZFP62, TFDP1,
ZNF540, EIF3E, C22orf39, PBXIP1, HGSNAT, RABL2B, MYO15B, ZNF169, ARHGEF9, RPL7A, ESPN, STMN3, ZNF558, MCM7, PIGL, WASH5P, STIMATE-MUSTN1, TRBV23-1, SNHG32, HLA-C, BTN3A1, LMF1, BCL11B, NR2C1, HAVCR1,
C1QTNF6, FHIT, ANKRD36C, HEG1, TTC3, RPL5, RIN3, MRPS25, RPL35A, RP11-496H1.1, ATXN7L1, PAQR8, HCG4P11, RPL26, ZNF80, LUC7L, RP11-89K11.1, CDC14B, BTAF1, ZMAT1, RBMX, LRRC75A, SSR2, TMEM42, MFNG,
TEKTIP1, TRABD2A, RPL32P29, PTGR3, GPA33, MYC, TIGIT, SLC25A45, INO80E, SNX29, STAG3L2, NOG, TKFC, RFTN1, PCNX2, SERPINB9, PDE4B, BTN3A3, RPL10A, LENG8, VAMP1, RP4-740C4.5, RPL13A, ZNF775, FAM111A,
RNF144A, NSUN5P2, CCDC191, RPL12, PCYOX1L, PAQR7, TNFRSF4, TNK1, EFHC1, STAG3L3, TTC14, GUSBP2, NABP1, SELENOW, OCRL, TRIM7, SMPD3, ZBTB25, BCLAF1, RPL27A, CTSF, ENGASE, RACK1, FAM157A, GK5
